TMEM248
Homo sapiens, CM4AI KOLF21J CRISPRi Gene Perturbation Atlas, Harmonizome

Up-regulated genes (222):
ADHFE1, CIITA, TRIM55, CST9, TMEM271, CKM, BFSP2, SLC17A5, SLC26A6, LRRC32, LYVE1, OIT3, CARNS1, DNAJC2, OR52P1, DORIP1, MYOM2, CIMIP6, NDRG1, CD209, GPR20, DRAXIN, GDF5, RNF113B, MAST1,
TEKT2, SCRIB, HEY1, UBL5, MPP2, NCF1, HPS3, BMP3, GATA2, RET, GJD4, NR1I3, PPIL4, VIPR1, UFSP2, C20orf202, TNFAIP3, MGRN1, DAP, PRSS22, C2CD4A, TAS2R19, LVRN, GZMK, SLC6A20,
CAPSL, TAS2R40, CDHR5, MPP4, PCDHB11, RFPL3, SDE2, CFAP45, PDYN, KCNK9, LILRB3, STMN4, H3-5, SYNGR4, WNT16, BTN1A1, CHFR, GATA3, CLEC9A, RDH8, C20orf144, SPDYE8, TSLP, RAG2, CLDN9,
KLK15, NAE1, P2RX6, PPP1R14D, ANKRD36C, WFDC6, OCM, KLK9, LRRC3C, NDUFS5, SLC38A8, URGCP, F8A2, USP50, PHYH, TXNDC8, CIMIP2B, EXOC1L, THEM6, DERPC, KASH5, DYNAP, APLNR, C3orf22, MSGN1,
LY9, TMEM250, CCNA1, PEX13, C13orf46, NDUFB8, POU3F4, ERVV-1, CBY2, CEACAM16, MUC13, KLRK1, SLFN11, ZNF222, MED25, RHAG, ASIC4, SHROOM1, NT5DC4, SGO1, RNASE6, CLEC2B, TNFRSF13B, UROC1, ZBTB9,
GPBAR1, LAMB4, SERPINB11, NPPB, TEX13D, GSTM5, CATSPER2, HSD3B7, CDK8, AGT, PCDHB12, TMPRSS11A, FGL2, MEP1A, TMEM52B, FSHR, MOS, PPP1R27, RD3, CFAP68, CGB7, ACVRL1, CHERP, NAP1L4, HAL,
FOXN2, GOLGA6L9, IST1, PRDM12, FGF6, MATN1, DNAAF8, NAA11, SLC6A18, ANKRD37, FBXO3, WNT9B, RPS15A, SNRPB, PIK3C2G, RPS15, CST2, COX16, KLK3, KCNQ2, MYPN, EFCAB3, OR9Q1, H4C11, SLC2A5,
MFAP5, TRIM7, KRT86, LRRN4, ACSM1, UGT2B4, SPATS1, HMGCR, AQP7B, PEAK3, KLRF1, FUT3, MROH2A, MT1A, VTCN1, UBE2G2, ROPN1L, RCN2, TRIM67, ZBTB5, PEAR1, ANXA3, DDR2, SAP25, SHE,
FAM240A, OR2B11, SEPTIN12, DLK2, FAM186A, ZCCHC7, CCL15, GPX5, PNOC, GPT, ZNF705B, FPR2, SHISA3, TM4SF20, TNFRSF14, FAM209B, SUB1, MIS18A, NUDT5, SLC44A3, SLC36A2, PLAAT4
